PLXNA3
Homo sapiens, Harmonizome dataset CM4AI KOLF21J CRISPRi Gene Perturbation Atlas

plexin A3. This gene encodes a member of the plexin class of proteins. The encoded protein is a class 3 semaphorin receptor, and may be involved in cytoskeletal remodeling and as well as apoptosis. Studies of a similar gene in zebrafish suggest that it is important for axon pathfinding in the developing nervous system. This gene may be associated with tumor progression. [provided by RefSeq, Aug 2013] (NCBI Entrez Gene Database, 55558)

Set type: gene perturbation
Association: gene-gene perturbation associations by differential expression of gene A following perturbation of gene B
Measurement: gene expression by RNA-seq

Increased expression (222):
ST8SIA4, CTSS, GDA, ZNF703, AMN, CLPSL1, GIP, TMEM132D, OR10G3, FRMPD2, CHRNG, GALP, TMPRSS11F, CACNA2D4, CSDC2, KCNK3, ADRA2A, ADAM18, SHOX, NACA2, PRSS21, PCDHA3, MYH7B, H2AJ, MS4A6E,
CD1C, GPR6, UBL4B, SCN2B, ABCC9, NDRG1, SLC6A2, UCN, SIX2, INHBB, EGFL6, GYPB, PLIN1, BHLHE40, GUCY2D, MROH2A, MOGAT2, LVRN, LONRF3, SPINK14, BMP5, FAM221B, SSTR1, RFPL2, FGL1,
HES7, TKTL1, CSTL1, PAX4, PAX5, GABRA6, C19orf38, PODNL1, ZC3H11C, ASB11, RSPH4A, C1QTNF9B, TMPRSS3, CYLC2, MIOX, TTR, ZNF441, TSPAN1, LTB4R2, ST6GALNAC1, C4orf54, LOC124903233, GNG5B, OR52P1, AKAIN1,
DYNLT4, DNAAF8, LORICRIN, GBP2, ABCA9, ARL14EPL, FCGR2B, AXDND1, TEX101, TLE6, PRB2, OAS1, OR2A2, LOC390937, ERAS, TLR4, GDF10, MS4A5, UGT2A1, ARL8A, LTF, DLK1, COX8C, SHC4, MPPED2,
TMEM179, FAM153A, NMUR2, SLC7A4, KLHL1, S100A14, THTPA, C11orf91, CLRN1, CXCR6, GOLGA6C, OLFML1, ODF2L, HBE1, CCL27, SP100, ABCA10, SUN3, DHRS7C, LMTK3, CASS4, DES, FNDC9, HMGCS2, SPATA3,
ALDH3A1, OR13G1, CAPSL, MSMP, TYR, IL24, WNT10B, ZNF831, IBSP, NT5C1B, SPHKAP, TAF7L, LMOD3, VWA3A, HRCT1, PLA1A, KLK3, IGSF9, ZC3H12D, DMRTB1, SULT1C3, CLCNKA, VCAM1, NRGN, GLT6D1,
MLC1, NLRP11, ANKRD9, CCNO, IRX3, CHTF8, DSPP, EN2, HIC1, ZNF804B, SLITRK1, FGF9, PADI3, HDAC10, GRAMD1A, MGAT2, PRSS27, CXCL17, KIAA0930, ZNF10, SPOCK1, RCAN1, GRINA, AQP4, ZNF319,
CELSR3, ECI1, TIMM13, ATP1A1, RAD51AP1, C2CD4D, NR4A3, HPGD, RGS11, BBS4, FLRT3, NBPF11, GMFG, SNRPC, PLPPR2, NDUFS4, TSLIG1, ECRG4, SYNJ2BP, EIF4E1B, TBX22, VEGFB, ABCB5, TRPC3, PRR14L,
PRR11, ADGRL3, LTBP4, UBE2T, XKR4, KSR2, CEP170B, PARP6, PPP1R37, NOPCHAP1, ARMCX2, CRMP1, C21orf58, RAF1, DEAF1, FLII, SLC61A1, TAF5L, GSAP, EIF2AK4, KRT7, NCBP3

Decreased expression (100):
- PCDHA1 (protocadherin alpha 1)
- ABCA2 (ATP binding cassette subfamily A member 2)
- PDCL2 (phosducin like 2)
- CATSPERQ (catsper channel auxiliary subunit theta)
- SPDYE12 (speedy/RINGO cell cycle regulator family member E12)
- CXCL13 (C-X-C motif chemokine ligand 13)
- NPIPB15 (nuclear pore complex interacting protein family member B15)
- IRF7 (interferon regulatory factor 7)
- S100A2 (S100 calcium binding protein A2)
- RNF112 (ring finger protein 112)
- TMEM60 (transmembrane protein 60)
- NEURL2 (neuralized E3 ubiquitin protein ligase 2)
- ATOH7 (atonal bHLH transcription factor 7)
- ICAM5 (intercellular adhesion molecule 5)
- SERTAD1 (SERTA domain containing 1)
- ZNF561 (zinc finger protein 561)
- SPX (spexin hormone)
- ACSM1 (acyl-CoA synthetase medium chain family member 1)
- NELFE (negative elongation factor complex member E)
- ITIH2 (inter-alpha-trypsin inhibitor heavy chain 2)
- PLB1 (phospholipase B1)
- GALNT15 (polypeptide N-acetylgalactosaminyltransferase 15)
- MLIP (muscular LMNA interacting protein)
- RELN (reelin)
- PVRIG (PVR related immunoglobulin domain containing)
- TMOD4 (tropomodulin 4)
- CRYBA4 (crystallin beta A4)
- CARMIL3 (capping protein regulator and myosin 1 linker 3)
- IFI35 (interferon induced protein 35)
- TRIM3 (tripartite motif containing 3)
- ADAP1 (ArfGAP with dual PH domains 1)
- PCDHB13 (protocadherin beta 13)
- GSTM4 (glutathione S-transferase mu 4)
- PPP1R14C (protein phosphatase 1 regulatory inhibitor subunit 14C)
- ZDHHC21 (zDHHC palmitoyltransferase 21)
- MRPS14 (mitochondrial ribosomal protein S14)
- DNAI2 (dynein axonemal intermediate chain 2)
- TSKU (tsukushi, small leucine rich proteoglycan)
- CRHR2 (corticotropin releasing hormone receptor 2)
- SPATA45 (spermatogenesis associated 45)
- WBP2NL (WBP2 N-terminal like)
- PCDHGA5 (protocadherin gamma subfamily A, 5)
- ZNF81 (zinc finger protein 81)
- OTUB1 (OTU deubiquitinase, ubiquitin aldehyde binding 1)
- TCL1A (TCL1 family AKT coactivator A)
- RAC2 (Rac family small GTPase 2)
- SLAIN2 (SLAIN family member 2)
- LURAP1 (leucine rich adaptor protein 1)
- RCC1 (regulator of chromosome condensation 1)
- TEX264 (testis expressed 264, ER-phagy receptor)
- RGS12 (regulator of G protein signaling 12)
- LECT2 (leukocyte cell derived chemotaxin 2)
- SPAG4 (sperm associated antigen 4)
- TBCD (tubulin folding cofactor D)
- CCND3 (cyclin D3)
- TMEFF2 (transmembrane protein with EGF like and two follistatin like domains 2)
- RNASEH1 (ribonuclease H1)
- SYNE2 (spectrin repeat containing nuclear envelope protein 2)
- BAG6 (BAG cochaperone 6)
- ADGRA2 (adhesion G protein-coupled receptor A2)
- LRRC19 (leucine rich repeat containing 19)
- TLNRD1 (talin rod domain containing 1)
- C5orf47 (chromosome 5 open reading frame 47)
- PKLR (pyruvate kinase L/R)
- HMCN1 (hemicentin 1)
- TMEM198 (transmembrane protein 198)
- FAM78B (family with sequence similarity 78 member B)
- OGN (osteoglycin)
- SNX13 (sorting nexin 13)
- B3GAT1 (beta-1,3-glucuronyltransferase 1)
- CEP350 (centrosomal protein 350)
- AP5M1 (adaptor related protein complex 5 subunit mu 1)
- INTS15 (integrator complex subunit 15)
- PDCL3 (phosducin like 3)
- TIMP4 (TIMP metallopeptidase inhibitor 4)
- CRLF1 (cytokine receptor like factor 1)
- CUBN (cubilin)
- C3orf18 (chromosome 3 open reading frame 18)
- NSMF (NMDA receptor synaptonuclear signaling and neuronal migration factor)
- SLC13A4 (solute carrier family 13 member 4)
- ACIN1 (apoptotic chromatin condensation inducer 1)
- FAM151B (family with sequence similarity 151 member B)
- MED30 (mediator complex subunit 30)
- TMEM229A (transmembrane protein 229A)
- ADAMTS3 (ADAM metallopeptidase with thrombospondin type 1 motif 3)
- DBR1 (debranching RNA lariats 1)
- ARRDC4 (arrestin domain containing 4)
- NDUFB11 (NADH:ubiquinone oxidoreductase subunit B11)
- PATJ (PATJ crumbs cell polarity complex component)
- NYNRIN (NYN domain and retroviral integrase containing)
- CHRNA4 (cholinergic receptor nicotinic alpha 4 subunit)
- NDUFB10 (NADH:ubiquinone oxidoreductase subunit B10)
- TMUB2 (transmembrane and ubiquitin like domain containing 2)
- SMYD5 (SMYD family member 5)
- CELF4 (CUGBP Elav-like family member 4)
- ZNF678 (zinc finger protein 678)
- RPP30 (ribonuclease P/MRP subunit p30)
- GPR157 (G protein-coupled receptor 157)
- SEMA3B (semaphorin 3B)
- DUSP3 (dual specificity phosphatase 3)
